DROSHA (DataSet_02_01)
Homo sapiens, KnockTF

Method: differential expression after knockdown or knockout of a transcription factor or cofactor; direction is not given

Most changed genes, in the source's order (500):
TBC1D26, ABI3BP, HLX, ANO4, EYS, ALS2CL, TMEM40, TFAP2E, OAZ3, ITGAM, DLEC1, SH2D5, CUX2, PPP1R3A, CHRNB4, KCNJ3, CPA5, KIF1A, RYR1, PKHD1L1, JCAD, ZNF418, H2AC15, CNPY1, DLGAP1,
ZNHIT2, ARHGAP4, DENND2A, IL20RB, ITGA3, PELI2, IYD, ATP1A2, PAOX, TEKT2, ACVR1C, PDGFRA, PRSS23, ARHGEF33, SDSL, RHCE, VEGFD, PCDHA7, CCDC7, VGLL3, C22orf23, SH3BP5, MMRN1, RETREG1, CFAP263,
IL23A, MAP4K1, SNED1, RHOH, SYCP2, ACTR3C, SSBP2, DRC3, FGD5, SLIT2, POU6F2, FAM194C, FAM171B, RSPH10B, IQUB, LOC441666, CD82, DRC2, LRRC43, FPR3, RPGRIP1, GABRA3, PTK6, CD8A, RTL9,
ARMH1, CDKL1, PTPRD, MECOM, MIR17HG, GIMAP2, CHD5, VILL, NID2, FOXH1, RRAD, C6orf141, PIH1D2, SATB1, SAP25, ARHGEF19, MMP23B, FAM81A, ZGLP1, CALCR, DCT, IGFBP5, TMCC2, TLR4, CACNA1C,
ADAM8, PWWP3B, YPEL4, CTSF, LEP, FUT1, HBA1, PCDHGA3, SYT15, H2AC14, FES, GARIN2, FAM174B, CLIP4, TPD52L1, ARHGEF10, KREMEN2, CCDC87, TECTA, LOC153684, SLC30A3, THSD7A, MYO15A, ICAM4, ATP6V0A4,
CXXC4, SLC5A11, MAFB, PDE8B, MTRNR2L8, SDF2L1, PDIA2, MAFA, CLDN9, CORO6, FOXP3, ADD2, PXMP4, TSPAN12, EPB41L4A, KLHDC7B, TTPA, KCNN3, SLC16A2, GAL3ST2, LCA5L, CLSTN2, SHROOM4, PRRT3, PRDM9,
CSMD3, EMB, SCUBE2, IZUMO1, FBXL7, SCN5A, DMBT1, GGT3P, CARINH, HLA-DOA, ADAT3, NCS1, SLC8A2, DPYS, SLC12A8, CDH10, SIRPB1, CATSPER3, AGBL4, DRD4, NOTCH3, RHOJ, KCNN4, MCHR1, ADAP1,
CHRNE, PRKCG, NFATC1, CES5A, TNFRSF11B, RASSF6, PURG, LPA, MFAP4, CNTD1, NFKBID, CYP11A1, RGPD3, ADAMTS9, TMEM17, ICAM5, IL34, IP6K3, CARMIL3, SEZ6, BIN1, BANK1, ARHGAP8, TSC22D3, MPP2,
GALNT7, CYB5R2, FBXO39, AQP10, JAM3, JOSD2, BOLA1, TBC1D2, ACTN2, SLC26A4, BACH2, RND3, CD160, PMEPA1, TSKS, TNNT3, SMPDL3B, ADAMTS7, ITGA10, GRIP2, PXDNL, CD226, SLC6A1, ZFYVE28, CILP2,
EIF4E3, IL15, MAMDC2, CXorf58, ELFN2, PHYHIP, TTLL6, HES7, ABCA13, CHRM4, EPHA10, KCNQ5, HBG2, MMP1, SAMD13, ZNF880, CAPNS2, CRYAA, S100A2, RFTN1, AADAC, OR51B4, FBXL16, FNDC5, TPRN,
TEX12, FMNL3, IQCH, RPP38-DT, CLDN16, PCDHGA6, CLEC4F, VWF, KLHL3, MAP6D1, DBIL5P, C1orf54, STRA6, COL6A2, DNAI3, HOXB7, SMPD3, CNGB1, SSPOP, ABHD12B, CLEC2L, GAS2L1, PLAC8L1, TRIM9, AMHR2,
ZNF35, H2BC9, BCL2L12, SULT1A3, LRP2BP, EGFL7, EREG, TMIGD2, CD22, LAMC3, STON1-GTF2A1L, SCG3, SPOCD1, FRMD1, ABCG1, KLHL10, LINC01600, SAMD12, ZBTB7C, LCTL, ASPRV1, CLDND2, MCUB, RUNDC3A, STAG3,
CCDC13, MATN2, MMEL1, ANKRD44, LOH12CR2, SULT1A4, RHEBL1, PIF1, PEX39, MOV10L1, BEND6, LRRC36, RANBP3L, GJB2, SHOX2, TSSK6, TMEM105, C15orf62, FAM78B, ELF3, RAB38, NKD2, CA5B, SEL1L3, COLQ,
PCDHGA2, ARL11, SCN3B, LINC01816, H2BC7, PDE5A, FGFR2, TERT, C7, ARAP3, FABP6, LAMA2, UCA1, DNASE1L3, DNAH6, TBC1D10C, OTC, DGKQ, UCP3, LRRC70, TCL6, P2RX5, MUSTN1, HCG27, COPZ2,
AKAP3, GREB1L, STON1, CPA1, PLIN5, ELN, PECAM1, RASSF5, C1QTNF1, CCT6B, CCDC110, WFDC3, PCP2, ATP6V1C2, CYP24A1, PALM2AKAP2, LYNX1, SYT8, HAGHL, LMCD1, CYP26B1, CACNA1G, SLC6A16, PYGM, GUCY2C,
ST6GALNAC2, RFX2, GP6, UPK2, PRPH2, NPR3, APC2, ZNF541, SACK1C, HSPA2, POM121L9P, MICAL2, HTR2B, MMP13, MUC4, N4BP3, DOCK11, INA, NCAM1, CCDC3, OTOA, IGFN1, EOMES, HTRA1, CDYL2,
DRC10, GPRIN1, HS6ST2, KCND3, GPR4, GDPD4, NKPD1, PLCXD3, SPATA12, C2orf78, ARL4C, TMEM221, FUT4, MAP3K5, OXCT2, C10orf62, ARHGEF35, ITGB3, PKD1L3, BCAS4, SLC31A2, CYB561, FITM1, ADAM32, LIM2,
LOC284023, TMEM92, FRMPD2, RFPL3S, SP140, ALDH1A2, ZMYND10, CDH9, DUOXA2, TMEM31, GAST, C1orf162, CLEC10A, MCC, RPH3A, GNAL, SNAI2, EMP3, SEMA4D, ARHGAP44, DLEU2, CNN1, KLK2, PDGFA, ADAMTSL5,
COL17A1, PSG4, NPFF, MMP17, SLC67A1-AS, PEX16, CD72, CNGA1, ZNF682, ATP2A3, CPZ, DUOX2, LRGUK, TTC41P, APH1B, FGD3, PLP1, PARVB, NFKBIE, GTF2IRD2, CNFN, IGSF9B, SCN1B, DOHH, DGKG,
PLGLA, CENPM, CELP, FAR1, TBC1D3B, TNFSF13B, DLX5, DSC3, SLC5A2, PLA2G7, ZNF804A, ZNF524, PTGER4, NKX2-5, AHNAK2, SLIT1, PTPRT, MDS2, PCDHGB6, GNMT, IFIT3, COQ3, GBP3, LRAT, CPA4
